# Everolimus_HS-578T

Organism: Homo sapiens
Source: Harmonizome dataset Tahoe Therapeutics Tahoe 100M Perturbation Atlas
Set type: drug perturbation
Association: gene-drug perturbation associations by differential expression of gene following drug perturbation
Measurement: gene expression by RNA-seq

Everolimus perturbation in HS-578T cell line (Tahoe Therapeutics)

Increased expression (100):
- PLOD2 (procollagen-lysine,2-oxoglutarate 5-dioxygenase 2)
- ENO1 (enolase 1)
- CADM1 (cell adhesion molecule 1)
- COL6A3 (collagen type VI alpha 3 chain)
- HSP90AB1 (heat shock protein 90 alpha family class B member 1)
- LDHA (lactate dehydrogenase A)
- HSP90B1 (heat shock protein 90 beta family member 1)
- NDRG1 (N-myc downstream regulated 1)
- HSP90AA1 (heat shock protein 90 alpha family class A member 1)
- SPOCK1 (SPARC (osteonectin), cwcv and kazal like domains proteoglycan 1)
- FTH1 (ferritin heavy chain 1)
- SPARC (secreted protein acidic and cysteine rich)
- TRIO (trio Rho guanine nucleotide exchange factor)
- BNIP3L (BCL2 interacting protein 3 like)
- FNDC3B (fibronectin type III domain containing 3B)
- CALR (calreticulin)
- VIM (vimentin)
- VCAN (versican)
- HILPDA (hypoxia inducible lipid droplet associated)
- HIVEP2 (HIVEP zinc finger 2)
- TIMP3 (TIMP metallopeptidase inhibitor 3)
- VEGFA (vascular endothelial growth factor A)
- HYOU1 (hypoxia up-regulated 1)
- MBNL1 (muscleblind like splicing regulator 1)
- JARID2 (jumonji and AT-rich interaction domain containing 2)
- ALCAM (activated leukocyte cell adhesion molecule)
- FBN1 (fibrillin 1)
- YWHAZ (tyrosine 3-monooxygenase/tryptophan 5-monooxygenase activation protein zeta)
- MYO10 (myosin X)
- RUNX1 (RUNX family transcription factor 1)
- PDIA3 (protein disulfide isomerase family A member 3)
- PSD3 (pleckstrin and Sec7 domain containing 3)
- P4HB (prolyl 4-hydroxylase subunit beta)
- CDH13 (cadherin 13)
- CA12 (carbonic anhydrase 12)
- SQSTM1 (sequestosome 1)
- SP100 (SP100 nuclear body protein)
- MAP1B (microtubule associated protein 1B)
- GOLGB1 (golgin B1)
- DSTN (destrin, actin depolymerizing factor)
- IFI6 (interferon alpha inducible protein 6)
- ZSWIM6 (zinc finger SWIM-type containing 6)
- LOX (lysyl oxidase)
- LOC102724023 (glutamine amidotransferase class 1 domain containing 3B)
- SOD2 (superoxide dismutase 2)
- IGFBP7 (insulin like growth factor binding protein 7)
- IQGAP1 (IQ motif containing GTPase activating protein 1)
- COL6A2 (collagen type VI alpha 2 chain)
- MT2A (metallothionein 2A)
- DDIT4 (DNA damage inducible transcript 4)
- ASAP1 (ArfGAP with SH3 domain, ankyrin repeat and PH domain 1)
- NR3C1 (nuclear receptor subfamily 3 group C member 1)
- ZBTB20 (zinc finger and BTB domain containing 20)
- FGFR1 (fibroblast growth factor receptor 1)
- MRTFA (myocardin related transcription factor A)
- PDIA6 (protein disulfide isomerase family A member 6)
- ATP2B4 (ATPase plasma membrane Ca2+ transporting 4)
- INHBA (inhibin subunit beta A)
- TNFAIP3 (TNF alpha induced protein 3)
- FAM107B (family with sequence similarity 107 member B)
- STC2 (stanniocalcin 2)
- ZC3HAV1 (zinc finger CCCH-type containing, antiviral 1)
- ERO1A (endoplasmic reticulum oxidoreductase 1 alpha)
- KMT2C (lysine methyltransferase 2C)
- GBE1 (1,4-alpha-glucan branching enzyme 1)
- ESYT2 (extended synaptotagmin 2)
- SPTBN1 (spectrin beta, non-erythrocytic 1)
- EGFR (epidermal growth factor receptor)
- DPYSL2 (dihydropyrimidinase like 2)
- LIMS1 (LIM zinc finger domain containing 1)
- HIPK2 (homeodomain interacting protein kinase 2)
- TPBG (trophoblast glycoprotein)
- PITPNB (phosphatidylinositol transfer protein beta)
- CSNK1A1 (casein kinase 1 alpha 1)
- EDIL3 (EGF like and discoidin domains 3)
- KCNMA1 (potassium calcium-activated channel subfamily M alpha 1)
- CHD1 (chromodomain helicase DNA binding protein 1)
- TCEA1 (transcription elongation factor A1)
- NFE2L1 (NFE2 like bZIP transcription factor 1)
- ARIH1 (ariadne RBR E3 ubiquitin protein ligase 1)
- TTC3 (tetratricopeptide repeat domain 3)
- KHDRBS3 (KH RNA binding domain containing, signal transduction associated 3)
- HDAC9 (histone deacetylase 9)
- ELL2 (elongation factor for RNA polymerase II 2)
- CSDE1 (cold shock domain containing E1)
- BACE2 (beta-secretase 2)
- GPBP1 (GC-rich promoter binding protein 1)
- RLF (RLF zinc finger)
- TIPARP (TCDD inducible poly(ADP-ribose) polymerase)
- KMT2E (lysine methyltransferase 2E (inactive))
- PKM (pyruvate kinase M1/2)
- DNAJC10 (DnaJ heat shock protein family (Hsp40) member C10)
- RYBP (RING1 and YY1 binding protein)
- ARRDC3 (arrestin domain containing 3)
- FAM13A (family with sequence similarity 13 member A)
- RBMS3 (RNA binding motif single stranded interacting protein 3)
- CLU (clusterin)
- MMAB (metabolism of cobalamin associated B)
- ZMIZ1 (zinc finger MIZ-type containing 1)
- KIF1B (kinesin family member 1B)

Decreased expression (100):
IGFBP3, FN1, COL1A1, GAPDH, HSPA5, TM4SF1, RPL35A, IER3, PTMA, LOXL2, ACTG1, F3, TMSB4X, HNRNPA2B1, RPL34, SMAD3, TPT1, EIF1, RPS11, RPS27A, HAS2, ICAM1, MARCKS, RPLP2, NAMPT,
UBC, TMEM158, RPL38, CANX, RPS21, RPS19, CD63, HLA-B, ITGB3, RPS29, MTSS1, AHNAK, PARP14, EEF2, POLR2A, PAPPA, SRGN, PLAUR, MAML2, LMAN1, RPL11, P4HA2, NPC1, RPS23, TUBB,
DPYSL3, PDE4D, TAPBP, TNFRSF10B, DEK, ARPC2, DDX17, GPC6, ACTN4, CXCL8, VCL, MYL6, FLNB, COL3A1, SLC39A14, RPS6, ZMYND8, ANXA5, LTBP1, ASPH, SBF2, COL5A2, PTPN12, COL7A1, FSTL1,
TUBB6, CTSD, SH3GLB1, CAPZA1, PHC2, AKAP12, WASHC5, CALM3, EPS15, CD2AP, RPS13, TUBA1C, RBM39, SAR1A, IL1B, UQCRB, RPS5, THY1, CHCHD2, RAI14, ITPR2, H3-3B, EIF4A2, FBXL2, APOL2
